# Berberine (chloride hydrate)_HT-29

Organism: Homo sapiens
Source: Harmonizome dataset Tahoe Therapeutics Tahoe 100M Perturbation Atlas
Set type: drug perturbation
Association: gene-drug perturbation associations by differential expression of gene following drug perturbation
Measurement: gene expression by RNA-seq

Berberine (chloride hydrate) perturbation in HT-29 cell line (Tahoe Therapeutics)

Increased expression (100):
- HSP90B1 (heat shock protein 90 beta family member 1)
- LMO7 (LIM domain 7)
- ATP1B1 (ATPase Na+/K+ transporting subunit beta 1)
- ERRFI1 (ERBB receptor feedback inhibitor 1)
- PLOD2 (procollagen-lysine,2-oxoglutarate 5-dioxygenase 2)
- NPM1 (nucleophosmin 1)
- B2M (beta-2-microglobulin)
- RPS12 (ribosomal protein S12)
- TNFRSF21 (TNF receptor superfamily member 21)
- ZC3HAV1 (zinc finger CCCH-type containing, antiviral 1)
- KRT20 (keratin 20)
- PPP1R15A (protein phosphatase 1 regulatory subunit 15A)
- AREG (amphiregulin)
- ATAD2 (ATPase family AAA domain containing 2)
- HSP90AA1 (heat shock protein 90 alpha family class A member 1)
- EMP1 (epithelial membrane protein 1)
- RPS2 (ribosomal protein S2)
- ASPH (aspartate beta-hydroxylase)
- NCEH1 (neutral cholesterol ester hydrolase 1)
- PGK1 (phosphoglycerate kinase 1)
- DST (dystonin)
- SET (SET nuclear proto-oncogene)
- RIGI (RNA sensor RIG-I)
- HSP90AB1 (heat shock protein 90 alpha family class B member 1)
- RPS6 (ribosomal protein S6)
- CD55 (CD55 molecule (Cromer blood group))
- EXPH5 (exophilin 5)
- RAD21 (RAD21 cohesin complex component)
- RPS3 (ribosomal protein S3)
- ZSWIM6 (zinc finger SWIM-type containing 6)
- CANX (calnexin)
- GOLGB1 (golgin B1)
- PLAUR (plasminogen activator, urokinase receptor)
- APOL1 (apolipoprotein L1)
- MACC1 (MET transcriptional regulator MACC1)
- IFIH1 (interferon induced with helicase C domain 1)
- PDE4D (phosphodiesterase 4D)
- TMC5 (transmembrane channel like 5)
- MARCHF3 (membrane associated ring-CH-type finger 3)
- NAP1L1 (nucleosome assembly protein 1 like 1)
- HMGB2 (high mobility group box 2)
- PDIA4 (protein disulfide isomerase family A member 4)
- ARHGAP29 (Rho GTPase activating protein 29)
- HSPA5 (heat shock protein family A (Hsp70) member 5)
- PJA2 (praja ring finger ubiquitin ligase 2)
- RPL31 (ribosomal protein L31)
- DNAJC5 (DnaJ heat shock protein family (Hsp40) member C5)
- PLK2 (polo like kinase 2)
- GCLC (glutamate-cysteine ligase catalytic subunit)
- NUCB2 (nucleobindin 2)
- TSC22D1 (TSC22 domain family member 1)
- RND3 (Rho family GTPase 3)
- ENO1 (enolase 1)
- ANXA1 (annexin A1)
- NFKBIZ (NFKB inhibitor zeta)
- IFIT3 (interferon induced protein with tetratricopeptide repeats 3)
- MYL6 (myosin light chain 6)
- WEE1 (WEE1 G2 checkpoint kinase)
- KLF5 (KLF transcription factor 5)
- POF1B (POF1B actin binding protein)
- CXCL8 (C-X-C motif chemokine ligand 8)
- EIF1 (eukaryotic translation initiation factor 1)
- NEDD9 (neural precursor cell expressed, developmentally down-regulated 9)
- VIM (vimentin)
- RPL37A (ribosomal protein L37a)
- DDX60 (DExD/H-box helicase 60)
- PELI1 (pellino E3 ubiquitin protein ligase 1)
- SLFN5 (schlafen family member 5)
- BZW1 (basic leucine zipper and W2 domains 1)
- FRY (FRY microtubule binding protein)
- KLF6 (KLF transcription factor 6)
- GLCCI1 (glucocorticoid induced 1)
- NEBL (nebulette)
- EXT1 (exostosin glycosyltransferase 1)
- LAMB3 (laminin subunit beta 3)
- OASL (2'-5'-oligoadenylate synthetase like)
- PARP14 (poly(ADP-ribose) polymerase family member 14)
- AKAP12 (A-kinase anchoring protein 12)
- GBE1 (1,4-alpha-glucan branching enzyme 1)
- RPS8 (ribosomal protein S8)
- RPL26 (ribosomal protein L26)
- ATP2B1 (ATPase plasma membrane Ca2+ transporting 1)
- ADARB1 (adenosine deaminase RNA specific B1)
- KCNK1 (potassium two pore domain channel subfamily K member 1)
- IGF2BP2 (insulin like growth factor 2 mRNA binding protein 2)
- IFIT2 (interferon induced protein with tetratricopeptide repeats 2)
- RACK1 (receptor for activated C kinase 1)
- ZNFX1 (zinc finger NFX1-type containing 1)
- AKAP9 (A-kinase anchoring protein 9)
- SMIM14 (small integral membrane protein 14)
- SERINC1 (serine incorporator 1)
- EGFR (epidermal growth factor receptor)
- SGMS2 (sphingomyelin synthase 2)
- ANKRD36C (ankyrin repeat domain 36C)
- FOSB (FosB proto-oncogene, AP-1 transcription factor subunit)
- ALCAM (activated leukocyte cell adhesion molecule)
- ERN1 (endoplasmic reticulum to nucleus signaling 1)
- LDHA (lactate dehydrogenase A)
- SAMD9 (sterile alpha motif domain containing 9)
- MYADM (myeloid associated differentiation marker)

Decreased expression (100):
FTH1 SLC45A4 ACTN4 SLC2A1 GAPDH SAMD12 WASF2 FTL LYZ GMDS KMT2C STK24 PTK2 ANXA2 NECTIN2 TMSB10 PICALM NDRG1 GARS1 RAB7A DNM2 SMAD3 SLC7A1 PABPC1 KRT8
CTBP2 TBL1XR1 RPS21 MAL2 MYH14 ST3GAL1 SCD PTPN12 PPDPF WWC1 B4GALT5 ITPKC DGKH EIF3H ANXA11 SPINT2 JUP NF1 ZNF207 ABCC3 SLC12A2 BIRC6 IARS1 BAIAP2L1 TBC1D8
NAALADL2 LOC112694756 NIBAN2 GSE1 CBL USP3 ACTG1 RALY ANKRD11 RHEB TMEM65 ZFAND3 PIK3C2A KRT18 PAN3 ASH1L MLLT3 COG5 TRPS1 KIAA0232 ABLIM1 PATJ ASAP2 RPLP2 TMEM123
RPS19 LRRFIP1 P4HB ACACA S100A6 GSK3B SBF2 HMGA1 SLC7A11 CAPZB SMURF1 CYP3A5 VASP ST14 PITPNC1 ARL5B MUC5AC PKP4 SEPTIN9 ARHGAP23 MYO1E TJP2 VCL ASTN2 LRBA
